Organism: Homo sapiens
Source: Enrichr library RNAseq Automatic GEO Signatures Human
Set type: genes differentially expressed between conditions of a GEO RNA-seq study

Up-regulated or higher (250):
ABCC1, ACLY, ADA, ADAMTS14, ADAMTS15, ADCK2, AGPAT2, AKR1B1, ALDOC, ALG3, ALKBH5, ALYREF, ANKRD13B, ANKRD30BL, APBA2, APOL2, ARHGDIA, ATG101, ATP5MF-PTCD1, BCL11B, BOLA2B, BTBD2, C11orf24, CA9, CACNG4,
CDCA4, CDCA5, CDCA8, CDH3, CDIPT, CDK4, CDR2L, CEBPD, CHRDL2, CMC4, CNPY3, COLGALT1, COPRS, COPZ2, CTD-2550O8.5, CTHRC1, CYBC1, CYGB, DDX39A, DNAAF5, DNM1, DNMT3B, DPM2, DPP9, EFNA1,
EFTUD2, ELF4, ENO2, EPPK1, ERAL1, ESPN, ESYT1, F2R, FKBP9, FMC1-LUC7L2, FOXK1, FOXM1, FSCN1, FSTL3, GATA4, GIT1, GLRX5, H1-5, H2AC11, H2AX, HAPLN3, HES4, HMG20B, HOMER3, HROB,
HS1BP3, HSPG2, HTRA2, ID1, IFNLR1, IGFBP7, IGFLR1, IGHG1, IGHG2, IGHG3, IGHG4, IGHJ4, IGHV1-24, IGHV3-21, IGHV3-30, IGHV3-48, IGHV3-66, IGHV3-7, IGHV3-74, IGHV3OR16-9, IGHV4-34, IGHV4-39, IGHV4-59, IGHV6-1, IGKV1-16,
IGKV1-27, IGKV2-24, IGKV3-11, IGKV4-1, IGLC2, IGLV1-47, IGLV1-51, IGLV3-10, IGLV3-21, IGLV4-69, IGLV7-43, IGLV7-46, IMPDH1, INCENP, INF2, INO80B, ITGB4, JAG1, JAG2, JPT1, KEAP1, KIAA0930, KIF18B, KLF16, KPNA2,
KRABD3, KRT17, LIMK1, LMNA, LSM4, MAN1B1, MAP4K1, MEX3D, MFHAS1, MFSD12, MLF2, MMP15, MOGS, MRPL12, MRPL41, MRPS12, MZT2B, NAXE, NCAPD2, NCLN, NCS1, NDRG4, NDUFAF8, NELFB, NFE2L1,
NKD2, NME1, NME2, NR2C2AP, ORAI3, OXLD1, PAXX, PCSK9, PFKP, PGP, PHB2, PLEK2, PPM1G, PPP1R14B, PRDX4, PRRC2B, PRRX2, PSMB2, PSMB3, PSMD3, PTMS, PYCR2, RAB15, RAB5C, RBM42,
RFX5, RHOB, RNF26, ROR2, RP4-583P15.15, RPL27, RPL35, RPL36, RPL39L, RPS21, RPS27, RPS6KA4, SAMD1, SAPCD2, SDC3, SDK2, SH3BP1, SHC1, SLC16A5, SLC1A4, SLC25A39, SLC29A1, SLC2A1, SLC38A10, SLC50A1,
SMO, SSNA1, STRA13, SUSD3, SYNGR2, TACC3, TEAD4, TEDC1, TGFBR3L, THY1, TK1, TLE1, TMC6, TMC8, TMCC2, TMEM179B, TMEM250, TMEM265, TMEM54, TMSB10, TOP3A, TOR3A, TP53I13, TPI1, TPSAB1,
TPSB2, TRAM2, TRIM65, TSEN54, TSPAN15, TSPAN9, TTYH2, TUBA1C, TUBG1, TYMP, UBE2O, UBE2Z, UNG, UQCC4, USH1G, USP5, VAV2, WDR54, WNT11, YBX1, YWHAH, ZDHHC12, ZMYND19, ZNF385A, ZNF777

Down-regulated or lower (250):
ABRA, AC007875.2, AC074141.3, AC079753.4, AC098826.5, ADH4, ADHFE1, ADIPOQ, AGR3, ALDH7A1, ALMS1P1, ANKHD1-EIF4EBP3, ANKRD20A1, ANKRD20A2P, ANKRD20A3P, ANKRD20A4P, ANKRD20A5P, ANKS1B, AQP4, AQP6, ARLN, ASB14, ATP12A, ATP6V0E1P1, ATP6V1C2,
ATP6V1G1P7, AZGP1, B4GALT5, BBIP1, BCLAF3, BMS1P13, BPIFB1, BPIFB2, BTC, C19orf18, C6orf58, CA1, CA13, CA3, CAB39L, CADM2, CARM1LP, CCDC144A, CCDC186, CCDC30, CCDC68, CD24, CDS1, CEACAM1, CFAP44,
CFAP69, CFAP70, CFAP91, CH17-64J14.4, CHPT1, CHST9, CLCN3, CLUHP10, CLUL1, CNTNAP3B, CPNE4, CRISP2, CSPG4P12, CST4, CTB-50L17.14, CTC-281F24.3, CTC-543D15.1, CTD-3214H19.12, CYP51A1P3, DMBT1, DMD, DNAH7, DNAJC24, DSTNP1, ECHDC2,
ECRG4, EEF1B2P8, EIF2S2P5, ELOVL6, EREG, ESRRG, ETFDH, FAM184A, FOSB, FRG1JP, FYB2, GALNT4, GDF5-AS1, GLYATL1P1, GOLGA6L9, GP2, GPD1, GRIK3, GRIN2B, GRPEL2, GTF2IP11, GUCY2C, HBB, HMGCLL1, HMGCS2,
HOMER2, HPX, IL1RN, IMPA1P1, IYD, KALRN, KCNAB1, KLF8, KMT5B, KRT87P, LAMB4, LAMTOR3, LDHAL6A, LEAP2, LGI1, LMO3, LONRF2, LONRF3, LPO, LRG1, LRRC31, LRRC7, LRRIQ1, LYZ, MAGI3,
MEP1B, MESTP1, METTL15, MGLL, MNS1, MPO, MRAP, MSMB, MUC15, MUC5B, MUSK, N4BP2L2, NAALADL2, NCALD, NDUFB4P11, NEK10, NKX3-1, NPHP1, NPY5R, NRG3, NUCB2, ODAD2, OGFRL1, PATE2, PBX1,
PDE8B, PDLIM5, PHACTR4, PHLDA1, PIP, PKHD1L1, PLAGL1, PRB1, PRB3, PRB4, PRH2, PRR4, PTCHD1, PTPN13, RCVRN, RHCG, RIMS1, ROPN1, RP1-274L7.4, RP1-34B20.4, RP11-1264N5.1, RP11-241F15.3, RP11-303G3.6, RP11-332O19.2, RP11-402K9.1,
RP11-504P24.3, RP11-511I11.2, RP11-571F15.2, RP11-603J24.9, RP11-712L6.8, RP4-631H13.6, RP4-800M22.2, RPL21P32, RPL23AP66, RPL9P2, RRAGD, RSPH3, SAMD5, SCG3, SERPINB2, SFXN2, SGMS2, SH3BGRL2, SH3YL1, SLC10A5, SLC12A2, SLC13A5, SLC16A4, SLC16A7, SLC1A2,
SLC25A27, SLC26A2, SLC7A2, SLITRK6, SLK, SNX18P3, SNX18P4, SORT1, SPATA6L, SPEF2, SPINK5, SRARP, SREK1IP1, SUDS3P1, SUGT1, SYCP3, SYNPO2, SYTL5, TAB3, TEX9, TFAP2B, THAP12P9, TMEM232, TPT1P5, TRAPPC3L,
TRIM33, TRMT9B, TSHZ2, TTC6, TUBB4BP2, TXLNGY, UBE2Q2P2, UBL3, UGT2B15, VXN, WDFY3, ZDHHC13, ZDHHC21, ZG16B, ZHX1, ZNF204P, ZNF326, ZNF404, ZNF587, ZNF605, ZNF737, ZNF780B, ZNF814, ZNF891, ZNF91

Gene set: Lncrna Mirna Mrna Laryngeal GSE137308 1
Study: GSE137308
